# Cytarabine (hydrochloride)_A498

Organism: Homo sapiens
Source: Harmonizome dataset Tahoe Therapeutics Tahoe 100M Perturbation Atlas
Set type: drug perturbation
Association: gene-drug perturbation associations by differential expression of gene following drug perturbation
Measurement: gene expression by RNA-seq

Cytarabine (hydrochloride) perturbation in A498 cell line (Tahoe Therapeutics)

Increased expression (100):
- MDM2 (MDM2 proto-oncogene)
- FRMD4A (FERM domain containing 4A)
- PAX8 (paired box 8)
- PLK2 (polo like kinase 2)
- TPM3 (tropomyosin 3)
- DIAPH3 (diaphanous related formin 3)
- KCNMA1 (potassium calcium-activated channel subfamily M alpha 1)
- AKAP9 (A-kinase anchoring protein 9)
- AKT3 (AKT serine/threonine kinase 3)
- OSBPL3 (oxysterol binding protein like 3)
- CXCL8 (C-X-C motif chemokine ligand 8)
- GDF15 (growth differentiation factor 15)
- MSN (moesin)
- MBD5 (methyl-CpG binding domain protein 5)
- SAMD4A (sterile alpha motif domain containing 4A)
- CMIP (c-Maf inducing protein)
- PTBP3 (polypyrimidine tract binding protein 3)
- STOM (stomatin)
- DENND2B (DENN domain containing 2B)
- PDE4D (phosphodiesterase 4D)
- ATP13A3 (ATPase 13A3)
- MYH9 (myosin heavy chain 9)
- YWHAQ (tyrosine 3-monooxygenase/tryptophan 5-monooxygenase activation protein theta)
- NR3C1 (nuclear receptor subfamily 3 group C member 1)
- RAD51B (RAD51 paralog B)
- DGKI (diacylglycerol kinase iota)
- HDAC9 (histone deacetylase 9)
- KDM6A (lysine demethylase 6A)
- TPST1 (tyrosylprotein sulfotransferase 1)
- SPAG9 (sperm associated antigen 9)
- CD46 (CD46 molecule)
- ARHGAP26 (Rho GTPase activating protein 26)
- ZBTB20 (zinc finger and BTB domain containing 20)
- SEPTIN9 (septin 9)
- HIVEP2 (HIVEP zinc finger 2)
- DDB2 (damage specific DNA binding protein 2)
- MACF1 (microtubule actin crosslinking factor 1)
- P3H2 (prolyl 3-hydroxylase 2)
- IGFN1 (immunoglobulin like and fibronectin type III domain containing 1)
- ASCC3 (activating signal cointegrator 1 complex subunit 3)
- RRM2B (ribonucleotide reductase regulatory TP53 inducible subunit M2B)
- KMT2C (lysine methyltransferase 2C)
- SPIDR (scaffold protein involved in DNA repair)
- RNF220 (ring finger protein 220)
- NRIP1 (nuclear receptor interacting protein 1)
- SDC4 (syndecan 4)
- PLEKHA6 (pleckstrin homology domain containing A6)
- ADAM9 (ADAM metallopeptidase domain 9)
- ZCCHC7 (zinc finger CCHC-type containing 7)
- LRBA (LPS responsive beige-like anchor protein)
- EPS8 (EGFR pathway substrate 8, signaling adaptor)
- PPP1R15A (protein phosphatase 1 regulatory subunit 15A)
- VPS13B (vacuolar protein sorting 13 homolog B)
- NRG1 (neuregulin 1)
- FNIP1 (folliculin interacting protein 1)
- ABTB2 (ankyrin repeat and BTB domain containing 2)
- YWHAG (tyrosine 3-monooxygenase/tryptophan 5-monooxygenase activation protein gamma)
- MYL6 (myosin light chain 6)
- MON2 (MON2 regulator of endosome-to-Golgi trafficking)
- ARFGEF1 (ARF guanine nucleotide exchange factor 1)
- THSD1 (thrombospondin type 1 domain containing 1)
- UBE2H (ubiquitin conjugating enzyme E2 H)
- STAT3 (signal transducer and activator of transcription 3)
- PPFIBP1 (PPFIB scaffold protein 1)
- RBMS1 (RNA binding motif single stranded interacting protein 1)
- ANKRD33B (ankyrin repeat domain 33B)
- TNS1 (tensin 1)
- AKAP13 (A-kinase anchoring protein 13)
- MAP4K4 (mitogen-activated protein kinase kinase kinase kinase 4)
- FDXR (ferredoxin reductase)
- CDC42BPA (CDC42 binding protein kinase alpha)
- ZC3HAV1 (zinc finger CCCH-type containing, antiviral 1)
- RUNX1 (RUNX family transcription factor 1)
- MSI2 (musashi RNA binding protein 2)
- HYCC1 (hyccin PI4KA lipid kinase complex subunit 1)
- BCL2L1 (BCL2 like 1)
- BIRC6 (baculoviral IAP repeat containing 6)
- PTCHD4 (patched domain containing 4)
- AGMO (alkylglycerol monooxygenase)
- EXOC4 (exocyst complex component 4)
- ESYT2 (extended synaptotagmin 2)
- CD109 (CD109 molecule)
- COG6 (component of oligomeric golgi complex 6)
- CSF1 (colony stimulating factor 1)
- SSH2 (slingshot protein phosphatase 2)
- ZMAT3 (zinc finger matrin-type 3)
- COL4A1 (collagen type IV alpha 1 chain)
- UBR5 (ubiquitin protein ligase E3 component n-recognin 5)
- MYBL1 (MYB proto-oncogene like 1)
- PLEKHA5 (pleckstrin homology domain containing A5)
- P4HB (prolyl 4-hydroxylase subunit beta)
- ATXN10 (ataxin 10)
- CCL2 (C-C motif chemokine ligand 2)
- CENPP (centromere protein P)
- CERS6 (ceramide synthase 6)
- KIRREL3 (kirre like nephrin family adhesion molecule 3)
- ANKIB1 (ankyrin repeat and IBR domain containing 1)
- PCMTD1 (protein-L-isoaspartate (D-aspartate) O-methyltransferase domain containing 1)
- HERC1 (HECT and RLD domain containing E3 ubiquitin protein ligase family member 1)
- PPP1R15B (protein phosphatase 1 regulatory subunit 15B)

Decreased expression (100):
VIM ASPH FTL HSPA5 TMSB10 GAPDH NAMPT TXNRD1 CD44 ARL6IP1 IGFBP3 RRBP1 PLOD2 TPT1 FTH1 GLIS3 TOP2A ANXA2 TFPI RPS24 MT2A HSPB1 NDRG1 PTMA ZFP36L1
RPLP1 PKM YWHAZ EIF1 RAI14 CENPF RPS6 RPS5 UBC EXT1 AP2B1 IRS2 ICAM1 ERRFI1 MAP1B GARS1 CALM2 RPLP2 NRP1 HMGB1 TPM1 RPL28 SLC7A11 AKR1B1 RPS27A
RPL34 RPL8 ITGB1 TUBB TMEM263 MKNK2 UGDH S100A10 RTN4 TKT SQSTM1 CA12 RPLP0 PFN1 HNRNPA2B1 NAP1L1 RPL31 EEF2 MX1 IRF2BP2 FLNA STAT1 RPL12 ARF1 RPL35A
RACK1 OSMR STK17A RPS8 CDCP1 ASPM SEMA4B HSP90B1 RHEB RPL19 DCBLD2 GNAS RPL9 MKI67 NFIB EIF4A1 CBX3 RPL23 LDHA TPM4 RPS4X RPS23 TSHZ2 NUCKS1 LOXL2
